Organism: Homo sapiens
Source: Harmonizome dataset Tahoe Therapeutics Tahoe 100M Perturbation Atlas
Set type: drug perturbation
Association: gene-drug perturbation associations by differential expression of gene following drug perturbation
Measurement: gene expression by RNA-seq

Increased expression (100):
HSP90AA1 HSP90AB1 LOC112694756 MACF1 PALM2AKAP2 AHNAK TXNRD1 PLEC SMAD3 HNRNPA2B1 HNRNPU LDHA SQSTM1 EIF4G2 TRIO CD44 HNRNPM CRIM1 AKAP12 AHNAK2 BIRC3 DYNC1H1 SVIL BOD1L1 CTNNA1
DERA SET FXR1 RORA ERRFI1 BAZ2B MYH9 CDK6 DCBLD2 RTN4 ITGB1 FNDC3B KIF5B FBXL17 EZR ZNF292 ITGA2 RASAL2 NFE2L1 DSCAM TXNIP EIF4G1 MBNL1 HIVEP2 SEPTIN9
ENO1 DDX5 HNRNPA1 BNIP3L FMNL2 ESYT2 CDCP1 NAV3 PGK1 ATP1B3 FLNA HNRNPDL UACA PPFIBP1 NR6A1 ANXA2 TPI1 TBC1D8 DPYD SAMD4A DTNA GPC6 ANKRD28 DARS1 SLMAP
MBNL2 SEPTIN2 ETV1 RICTOR ETS1 JMJD1C MIB1 ANO6 ROCK2 TOP2A TRAPPC9 IPO7 PPP1R15A NAP1L1 TTC19 HSPA8 STAT3 MYOF ITCH NSD2 IGF2R VEZT CDK17 ITSN2 LSM14A

Decreased expression (100):
PTMA TPT1 PHLDB2 GAPDH GNAS TMSB10 OASL FTH1 VIM PABPC1 IGF2 HSPA5 AGAP1 RPL35A TAF1D SIPA1L3 RPLP1 ZC3HAV1 N4BP2L2 SRPK2 GBE1 POLR2A ENO2 RPL15 DLG1
SLC25A37 RAI14 AOPEP ATP2B1 RCOR1 ANKHD1 RNF213 RAB7A RPS15 HOOK2 IMMP2L PNRC1 SH3KBP1 ASH1L POTEF RPL36 MBD5 IGFBP3 SERPINE2 RPS29 SEMA4B SCFD1 FOXO3 S100A9 CDK12
RPL31 RPS13 DEK CELF1 TAOK3 EGR1 PTK2 USP15 ERC1 RPL37 HLA-B RIGI CDH4 RPL37A INTS6 IFITM3 RPS21 SETX IER3 ST3GAL3 PRELID2 IFIT3 RPS8 ARIH1 RBM27
MICU1 AP3B1 MAP3K20 PDPK1 COX16 RBM39 SMYD3 CLNS1A VCL PTP4A2 PACS1 ZNF609 KLHL5 COG5 PCCA PTPRG NEMF RALY SNX14 VDAC1 NF1 RPS24 HNRNPH1 HLA-A HNRNPC

Gene list: AZD2858_SW 1271
AZD2858 perturbation in SW 1271 cell line (Tahoe Therapeutics)
